# Pp1-Nipp1 Wild Flip-In T-Rex GSE104320 1

Organism: Homo sapiens
Source: Enrichr library RNAseq Automatic GEO Signatures Human
Set type: genes differentially expressed between conditions of a GEO RNA-seq study

Up-regulated or higher (250):
ABCB7, ABCF2, AC004057.1, AC017081.1, AC017081.3, AC125232.1, AC243587.1, ACBD6, ACIN1, ACTR5, AK1, AKAP8L, AL109923.1, ALG14, ALYREF, APEX1, ARHGAP39, ARHGDIA, ARHGEF4, ATAD3B, ATP6V1G1, AUP1, B4GALT5, BAG1, BCLAF1,
BFAR, BRD1, BRD2, BUD23, C2CD2L, CACTIN, CARM1, CASP2, CBX8, CCDC12, CCT6A2P, CDK11A, CHCHD6, CHTOP, CLSTN1, CNOT1, COL4A2, COPE, COX6B1, COXFA4, CSAG1, CSNK1D, CSNK2A1, CSPG4P12, CTD-2545G14.7,
CTDNEP1, CTNNBL1, CWC22, DDR2, DDX10, DDX46, DHX16, DISP1, DNAJC17, DUS3L, DYNLRB1, E4F1, EHMT2, EMC8, ESS2, EXOSC4, FBXO31, FBXO7, FOXK2, GAPVD1, GET4, GPATCH1, GPX4, GTF3C1, H3P6,
HMGN2P5, HNRNPF, HNRNPM, HSP90AB1, IARS1, IDH3B, IFITM3, ISL2, ISY1, JMJD6, KDM4A, KLHL17, L3MBTL2, LAGE3, LRRC14, LSM12P1, LUC7L, MAPK7, MCM2, MCM3, METTL16, MRPL47, MRPL53, MRPS12, MRTFA,
MT-ND1, MT-ND5, MT-ND6, MTHFD1L, MTMR1, MTSS1, NCOR1, NDUFAB1, NDUFAF3, NDUFB4, NDUFC2-KCTD14, NELFCD, NME1, NOMO1, NOP10, NOTCH2, NSMCE2, NTAQ1, NUP205, OSGEP, OTUD5, OVGP1, PATL1, PCGF1, PCIF1,
PDCD11, PFDN2, PFN1, PHGDH, PIGT, PILRB, PLEKHH3, POFUT2, POLDIP3, POLR2E, POLR2J, POLR2L, POMK, PPP1CC, PPP1R8, PPP2R1A, PQBP1, PRDM10, PRP4K, PRPF3, PRPF38B, PRPF39, PRPF4, PRPF8, PRRC2B,
PSMB3, PSMB6, PUF60, QRICH1, RAB5C, RAB7A, RANBP3, RBM39, RETREG3, RNPS1, RP11-632C17__A.1, RP11-651P23.4, RPIA, RPL14, RPL15, RPL18, RPL18A, RPL29, RPL9, RPS11, RPS16, RPS19, RPS5, RPS6, RPS9,
RPSA, RRP36, RUVBL1, SARS1, SDHB, SEMA4C, SERBP1P5, SERF2, SETD1A, SF3A2, SF3B3, SHLD2P3, SLC25A12, SNAPC4, SNRNP70, SNRPB, SNX12, SOCS7, SPTLC1, SRP14, SRRM1, SRRT, SRSF2, SRSF7, ST13,
ST7, STT3A, SUPT16H, TCAF1P1, TCEA1P2, TCF20, TCP1, TEN1, TFAP4, TFEB, TFIP11, TGFBRAP1, THRA, TIMM22, TIMM23, TJAP1, TMEM11, TMEM184B, TNRC6B, TOMM22, TP53, TP53BP1, TRNAU1AP, TSPYL1, TYW1,
UBOX5, UBXN1, UQCRFS1P1, USP35, USP39, USP4, USPL1, UTP18, WASH5P, WASH6P, WDR74, WDR83OS, WTAP, XAB2, XRCC6, XXYLT1, YARS1, ZC3HC1, ZNF202, ZNF263, ZNF490, ZNF692, ZNF7, ZNHIT1, ZZEF1

Down-regulated or lower (250):
ABCA7, ABHD13, ACBD4, ADAT1, ADCY10P1, AFDN, AK3, AKAP11, ALG6, AMN1, AMZ2, ANXA9, AP1S2, AP5B1, ARL15, ARLN, ARMC1, ASB16, ASL, ATF6B, ATG4C, ATP6AP1L, BCL2L2, BIRC2, BIVM,
BIVM-ERCC5, BLTP2, BOLA1, BRCA2, BX004987.1, C11orf68, C19orf25, C1QTNF3, C1RL, C22orf46P, C2orf69, C4orf46, C8orf76, C9orf40, CARF, CASD1, CBR4, CBX7, CCDC14, CCDC32, CDAN1, CDC7, CENPE, CENPI, CEP55,
CFAP300, CHD1L, CHIC1, CLDN12, CMB9-22P13.1, CNOT11, COA5, CPLANE1, CPSF6, CREB3L4, CRY1, CTC1, CTPS1, CUTC, DENND6A, DEPDC4, DHRS1, DMXL2, DNAJC25-GNG10, DPAGT1, DPY19L1P1, DSN1, DTWD1, EFCAB13, EIF2D,
ELK4, EML3, EPHX2, ETFRF1, EYS, FAIM, FAM199X, FAN1, FBF1, FBXO22, FBXO43, FITM2, FSD1L, GATAD1, GLMN, GON7, GPALPP1, GPR3, GSDME, GTF2H2, GTF2IP12, HACD1, HGS, HSD17B6, HSDL1,
IBA57, IFT80, INF2, ING5, IQGAP3, IRAK3, JOSD1, JRK, JRKL, KATNBL1, KCTD11, KHSRPP1, KIF20B, KLHDC2, KLHL27, LNPK, LRRC28, LRRC40, MAN1A2, MANEA, MAT2A, MAVS, METTL23, MOAP1, MOSMO,
MRM1, MSANTD2, MTG1, MTMR9, MTRES1, MXD3, NADK, NBPF8, NHLRC2, NIPAL2, NIT1, NKX3-1, NPHP3, NXNL2, OCIAD1, ODF2L, OSBPL7, PCED1A, PDXDC2P, PEX11G, PHF20L1, PHF7, PIGW, PIGX, PKD2,
PKD2L2, PLA2G12A, PLPP6, PMPCB, PNRC2, PPCDC, PPP1R3E, PPP2R3A, PPP2R5C, PPP4R3B, PRRT1, PSORS1C1, PTAFR, PTAR1, PTH1R, PTPN18, PUS7L, RAB40A, RAB4B, RBBP9, RBL2, RBM45, RCBTB2, RDM1, RECQL5,
RFC4, RFXAP, RHBDL1, RMDN1, RNF32, RP11-574F21.3, RPS6KL1, RPUSD3, RWDD2B, RWDD3, SCML1, SEPTIN10, SFR1, SFXN2, SGK3, SH3BGRL, SIRT5, SLC25A27, SLC27A1, SLC30A4, SLC35F5, SLC38A6, SLF2, SNX10, SOCS4,
SORD2P, SPAG16, SPC24, SPCS3, SPDYE16, SPRN, SPTSSA, SPX, SRPK1, SRSF5, STOML1, SYCP2, TAF9B, TBC1D12, TBC1D24, TBC1D3K, TCTA, TDP2, TF, THAP10, TICAM2, TMCC1, TMEM107, TMEM129, TMEM230,
TRAPPC6B, TRIM52, TRIOBP, TRMT2B, TSLP, UBXN4, VAMP7, VMP1, VPS9D1, WDR11, XPA, XRN2, ZBTB22, ZC3H7A, ZFC3H1, ZNF138, ZNF252P, ZNF302, ZNF554, ZNF655, ZNF674, ZNF718, ZNF782, ZNF816-ZNF321P, ZRANB2

Study: GSE104320
